Gene list: Daphnetin
Species: Homo sapiens
Database: Enrichr library LINCS L1000 Chem Pert Consensus Sigs
Set type: genes differentially expressed after treatment with a drug or compound
Resource: https://maayanlab.cloud/sigcom-lincs/#/Download

Up-regulated or higher (245):
TKTL1, SDHD, CD300A, CR2, CHGB, SCGN, MBD2, CNPY3, LMO2, CTR9, RPP40, AGPAT5, ASCL1, CNTN1, ENOPH1, CA12, LONP2, DLD, MTERF3, KRR1, LAMB1, SERINC5, LPXN, RNASET2, CALCRL,
PCSK1, MRPS2, GSTM3, CLEC2B, SCG5, SLC2A5, NARS2, PID1, NDUFA8, FABP4, STAR, TPD52L1, TUBB6, LRP4, DUSP7, FABP5, CDKN3, CDK6, ADORA2B, CCDC86, CCDC47, AGAP1, PALLD, ZWILCH, RPP38,
MRPL34, ZIC1, SSBP1, COMMD3, ITM2C, BTBD1, ABCD3, TMEM14A, ANGPT1, ID3, C1QBP, F12, KRT6A, TSC22D1, MECOM, TSPAN7, SPIB, PSMG1, MAGEA12, CD320, HSPA1A, CACNA2D2, GRIK2, CIAPIN1, MFAP4,
AASDHPPT, F2RL1, FAR2, DHRS2, BEX3, MMP10, PDGFRA, CD58, GCLM, ECI2, AKR1C3, CCNG1, CYP26B1, PRPF19, SNAI2, HMGCS2, SYT1, ABCG1, ACSL5, PTDSS1, ATP5F1C, BTBD3, WDR12, MRPL39, EMP2,
CCT2, CAV1, CYCS, CDC123, SCG2, PLXNC1, CKS2, LPAR1, KLF5, CHAC1, AKR1C2, HLTF, IL13RA2, WDR3, PRAME, IL27RA, KPNA2, SPAG6, MGAT2, SEL1L3, MRPL18, BCHE, RCN2, RFX5, POSTN,
ABHD6, UBE2S, SCYL2, ALDH3B2, GLIPR1, FZD6, ISOC1, FDX1, CLCA2, MAGEA1, HS2ST1, GALNT2, CAPRIN1, DDX39A, TMEM50B, AKR1C1, CRK, HDGFL3, UGT2B17, SSX1, ZMIZ1, USP7, MID1, MMP7, IRF8,
SOHLH2, ADAMDEC1, CSRP1, SERPINB5, POPDC3, SET, CHPT1, MAP7, SLC25A32, ZDHHC6, FABP1, PCDH9, KIF5B, EHBP1, MATN2, KIF14, TSPAN8, EVI2A, UST, ATP5PB, PTPRZ1, NEBL, ZNF706, TSPAN13, CDK4,
NPM3, RPS6KA1, LHFPL6, DKK2, HOXC6, NAV3, ATG3, TP63, IFI16, S100A2, CLCA1, NRCAM, RIOX2, METRN, TIMM9, COMMD8, RPF1, PDPN, LMO4, PLS3, MAGEA3, CDC20, TFRC, SERPINF1, ROBO1,
SRPX, MZB1, SNX7, UBE3C, TMPRSS4, FAP, CXADR, TDP1, CNR1, IGSF3, MAGEA6, RADX, SQOR, FGFR4, POLR2K, SORD, TLR4, VSNL1, PBK, PWP1, IDH3A, SERBP1, FBXL12, AP5M1, NKX2-2,
RNF4, TGFBI, BZW2, GPM6B, JAG1, PURA, NUP37, CD1E, PCCB, TXNDC9, FERMT1, METAP2, ID1, SLC38A2, VPS28, FEZ1, SLC26A2, SH3BP4, PRRX1, FNDC3A

Down-regulated or lower (243):
LTF FIS1 TCN1 NANOG PIM1 MGAM PCOLCE2 PDLIM5 SORBS1 PDZK1IP1 CLU EPHX1 TXNIP SORBS2 TARP CRIM1 GRB14 IFI27 CALCOCO1 KAT2B SPRY1 CLDN4 RPS4Y1 CLDN10 TNNT1
FCGR2B ZDHHC4 GPATCH8 ITGAM HERC6 FCN1 TUBB2A NXN SLC2A3 FGG RASA4 FLNA LGALS1 RAB11FIP1 TMSB15A TNS1 KIF1B CYP1B1 PTEN SOAT1 CEACAM6 SMURF1 PDZK1 GCNT3 LGR4
NPTX2 ARG2 KLHL2 KDM5D COBL P4HTM RRAS MGLL TSPO ANO1 COCH UCHL1 BSG SEMA6A ITGA7 CST6 COMP CSRP2 FXYD2 HMGCS1 LSM5 GRAMD1C DEFB1 PBLD EPN2
ENPP4 ACTC1 PCK1 AQP9 QSOX1 OLFM4 COX7A1 MSMO1 FGF13 EIF1AY IGF2BP3 HLA-DQA1 PLOD2 SARAF LDOC1 PNMA2 RASGRP1 CRIP2 KLF6 CRYAB THNSL2 OGDH MAMLD1 CX3CL1 COXFA4L2
ARL4A GALC NFATC3 BST2 MUC5B STK39 CAMK1 F5 DNAJB6 CAP2 PPL DDIT4 AMOTL2 TLR3 CRISP3 HOXB2 CAPN2 MDK TUBA1A KLF2 FABP3 AZGP1 EFNB2 ARPP19 JUND
ADGRL2 DUSP5 SH3GLB2 MTMR11 SLC6A8 PLAUR PHLDA1 EZR C1GALT1 RRAGD CAPG CYBRD1 RORA FOXO3 GREB1 DEPP1 SLC6A14 NME5 APOLD1 KLK7 MCOLN1 EIF2AK1 LGALS3 STXBP2 PALMD
ATP6V1D PPP1R9A ANPEP AK4 KCNN4 S100A12 CRIP1 MGRN1 CCL13 SEC61G GNE FAXDC2 RNASE1 BPGM STATH PLAAT4 NSDHL PEG3 BEX1 PPP2R3A CDA LDHB CHMP4A KLK11 DIDO1
DUSP3 TTN TOM1L1 RRBP1 ENO2 TREM1 OGA RBPMS PIK3CB TCTA B4GALT5 SLC25A16 CYP51A1 IFRD1 PPDPF SMG7 PCK2 ATF3 SLC4A4 TSC22D3 KCNAB1 RHOBTB1 ZNF586 MGST3 RHOB
KLK6 PUF60 PKIG ALOX5 KRT23 TNFSF13 GLUD1 AQP1 GABARAPL1 TNFRSF14 PRSS8 PKD2 MAOB TLK2 FBXO11 AREG GPRC5B PFKL CSF2RB FRY EMC3 GREM1 PLBD1 GSTT1 ACSL1
LCN2 CD36 MS4A3 PLAAT3 LAMB2 SFRP1 ECHDC2 COL9A3 GLRX LPCAT1 DPP4 SPATS2L CKMT2 KLK5 AGTR1 PLSCR3 LDB3 BBOX1
